Perturb_14324_KD_EIF5A2_SRP294329
Homo sapiens, Harmonizome dataset PerturbAtlas Signatures of Differentially Expressed Genes for Gene Perturbations

KD perturbation targeting EIF5A2 in ovarian cancer cell line SKOV3 cell line (Study accession: SRP294329) (PerturbAtlas)

Set type: gene perturbation
Association: gene-gene perturbation associations by differential expression of gene A following perturbation of gene B
Measurement: gene expression by RNA-seq

Increased expression (100):
- SNX22 (sorting nexin 22)
- NAV2 (neuron navigator 2)
- GNGT1 (G protein subunit gamma transducin 1)
- SPC24 (SPC24 component of NDC80 kinetochore complex)
- SDR39U1 (short chain dehydrogenase/reductase family 39U member 1)
- ZACN (zinc activated ion channel)
- MCF2L2 (MCF.2 cell line derived transforming sequence-like 2)
- KRR1 (KRR1 small subunit processome component)
- CDC14B (cell division cycle 14B)
- DOP1A (DOP1 leucine zipper like protein A)
- TCP1 (t-complex 1)
- KCP (kielin cysteine rich BMP regulator)
- PLA2G6 (phospholipase A2 group VI)
- UQCC6 (ubiquinol-cytochrome c reductase complex assembly factor 6)
- FBXL3 (F-box and leucine rich repeat protein 3)
- GBA2 (glucosylceramidase beta 2)
- GPR132 (G protein-coupled receptor 132)
- ST3GAL6 (ST3 beta-galactoside alpha-2,3-sialyltransferase 6)
- FAS (Fas cell surface death receptor)
- PHPT1 (phosphohistidine phosphatase 1)
- MARS1 (methionyl-tRNA synthetase 1)
- DPF3 (double PHD fingers 3)
- PPP1R13B (protein phosphatase 1 regulatory subunit 13B)
- CENPP (centromere protein P)
- EME1 (essential meiotic structure-specific endonuclease 1)
- TMEM50B (transmembrane protein 50B)
- VEPH1 (ventricular zone expressed PH domain containing 1)
- MMACHC (metabolism of cobalamin associated C)
- TMEM97 (transmembrane protein 97)
- FBXL6 (F-box and leucine rich repeat protein 6)
- RHOBTB2 (Rho related BTB domain containing 2)
- PCNX4 (pecanex 4)
- RNF34 (ring finger protein 34)
- SEC61A2 (SEC61 translocon subunit alpha 2)
- POLR3H (RNA polymerase III subunit H)
- ATP6V1C2 (ATPase H+ transporting V1 subunit C2)
- ABI2 (abl interactor 2)
- ARSG (arylsulfatase G)
- NRDE2 (NRDE-2, necessary for RNA interference, domain containing)
- SLC51A (solute carrier family 51 member A)
- TXNDC17 (thioredoxin domain containing 17)
- SLC25A26 (solute carrier family 25 member 26)
- TUBB6 (tubulin beta 6 class V)
- ANKUB1 (ankyrin repeat and ubiquitin domain containing 1)
- GNPTG (N-acetylglucosamine-1-phosphate transferase subunit gamma)
- MPDU1 (mannose-P-dolichol utilization defect 1)
- SLC7A6OS (solute carrier family 7 member 6 opposite strand)
- CERT1 (ceramide transporter 1)
- BOP1 (BOP1 ribosomal biogenesis factor)
- RWDD2A (RWD domain containing 2A)
- PRPF40B (pre-mRNA processing factor 40B)
- FKBP15 (FKBP prolyl isomerase family member 15)
- CARD9 (caspase recruitment domain family member 9)
- TYW1 (tRNA-yW synthesizing protein 1 homolog)
- CNTD1 (cyclin N-terminal domain containing 1)
- C1orf122 (chromosome 1 open reading frame 122)
- LYPD1 (LY6/PLAUR domain containing 1)
- RMC1 (regulator of MON1-CCZ1)
- GLIPR1 (GLI pathogenesis related 1)
- DCAF1 (DDB1 and CUL4 associated factor 1)
- NOL7 (nucleolar protein 7)
- GPRC5D (G protein-coupled receptor class C group 5 member D)
- ETFBKMT (electron transfer flavoprotein subunit beta lysine methyltransferase)
- PLLP (plasmolipin)
- WDR55 (WD repeat domain 55)
- ADGRA2 (adhesion G protein-coupled receptor A2)
- HOOK2 (hook microtubule tethering protein 2)
- RYR3 (ryanodine receptor 3)
- LHFPL5 (LHFPL tetraspan subfamily member 5)
- SNAP47 (synaptosome associated protein 47)
- ACO2 (aconitase 2)
- POLR2L (RNA polymerase II, I and III subunit L)
- IMPDH2 (inosine monophosphate dehydrogenase 2)
- ZRANB3 (zinc finger RANBP2-type containing 3)
- CPM (carboxypeptidase M)
- NUDT6 (nudix hydrolase 6)
- MISFA (mitochondrial sheath formation associated)
- TUBA1C (tubulin alpha 1c)
- PSMC3IP (PSMC3 interacting protein)
- AP1G2 (adaptor related protein complex 1 subunit gamma 2)
- CSNK1D (casein kinase 1 delta)
- NKX6-2 (NK6 homeobox 2)
- C15orf40 (chromosome 15 open reading frame 40)
- FAM227B (family with sequence similarity 227 member B)
- COG8 (component of oligomeric golgi complex 8)
- ARHGEF39 (Rho guanine nucleotide exchange factor 39)
- ZNF235 (zinc finger protein 235)
- SPATA7 (spermatogenesis associated 7)
- MPC2 (mitochondrial pyruvate carrier 2)
- DCAF6 (DDB1 and CUL4 associated factor 6)
- CIITA (class II major histocompatibility complex transactivator)
- USP20 (ubiquitin specific peptidase 20)
- GPSM2 (G protein signaling modulator 2)
- CCDC18 (coiled-coil domain containing 18)
- CCNE2 (cyclin E2)
- MEA1 (male-enhanced antigen 1)
- C12orf76 (chromosome 12 open reading frame 76)
- MFSD6 (major facilitator superfamily domain containing 6)
- NELFCD (negative elongation factor complex member C/D)
- ANKS1B (ankyrin repeat and sterile alpha motif domain containing 1B)

Decreased expression (100):
- TSPAN31 (tetraspanin 31)
- SNX32 (sorting nexin 32)
- TRIM59 (tripartite motif containing 59)
- WDR33 (WD repeat domain 33)
- HIC1 (HIC ZBTB transcriptional repressor 1)
- AFG3L2 (AFG3 like matrix AAA peptidase subunit 2)
- PHC1 (polyhomeotic homolog 1)
- RER1 (retention in endoplasmic reticulum sorting receptor 1)
- ITFG2 (integrin alpha FG-GAP repeat containing 2)
- ENOSF1 (enolase superfamily member 1)
- FZD4 (frizzled class receptor 4)
- DNASE1 (deoxyribonuclease 1)
- ADCY3 (adenylate cyclase 3)
- C11orf68 (chromosome 11 open reading frame 68)
- EXOSC9 (exosome component 9)
- FAM149B1 (family with sequence similarity 149 member B1)
- EMG1 (EMG1 N1-specific pseudouridine methyltransferase)
- DNAH11 (dynein axonemal heavy chain 11)
- KLC1 (kinesin light chain 1)
- EEF2KMT (eukaryotic elongation factor 2 lysine methyltransferase)
- ATG9B (autophagy related 9B)
- LCORL (ligand dependent nuclear receptor corepressor like)
- LRRC41 (leucine rich repeat containing 41)
- MALSU1 (mitochondrial assembly of ribosomal large subunit 1)
- STUB1 (STIP1 homology and U-box containing protein 1)
- RNASEH2C (ribonuclease H2 subunit C)
- MAX (MYC associated transcriptional regulator X)
- PSMB7 (proteasome 20S subunit beta 7)
- ACTMAP (actin maturation protease)
- GNGT2 (G protein subunit gamma transducin 2)
- TGFB1 (transforming growth factor beta 1)
- NT5DC4 (5'-nucleotidase domain containing 4)
- MATCAP2 (microtubule associated tyrosine carboxypeptidase 2)
- ARFRP1 (ARF related protein 1)
- HNRNPU (heterogeneous nuclear ribonucleoprotein U)
- CIMIP2A (ciliary microtubule inner protein 2A)
- BEST1 (bestrophin 1)
- UTP23 (UTP23 small subunit processome component)
- POLG (DNA polymerase gamma, catalytic subunit)
- ERCC1 (ERCC excision repair 1, endonuclease non-catalytic subunit)
- DIS3 (DIS3 exosome endoribonuclease and 3'-5' exoribonuclease)
- FANCD2OS (FANCD2 opposite strand)
- MLX (MAX dimerization protein MLX)
- ABCB9 (ATP binding cassette subfamily B member 9)
- MYL6 (myosin light chain 6)
- SRRM5 (serine/arginine repetitive matrix 5)
- FMNL3 (formin like 3)
- TRAPPC4 (trafficking protein particle complex subunit 4)
- SHLD2 (shieldin complex subunit 2)
- LTO1 (LTO1 maturation factor of ABCE1)
- HCFC1R1 (host cell factor C1 regulator 1)
- MNMIP1 (manchette microtubule inner protein 1)
- EIF2AK2 (eukaryotic translation initiation factor 2 alpha kinase 2)
- DHX8 (DEAH-box helicase 8)
- KHNYN (KH and NYN domain containing)
- SNAPC3 (small nuclear RNA activating complex polypeptide 3)
- SAMD14 (sterile alpha motif domain containing 14)
- CCDC85B (coiled-coil domain containing 85B)
- ATXN2 (ataxin 2)
- MMEL1 (membrane metalloendopeptidase like 1)
- LRRC59 (leucine rich repeat containing 59)
- RPL27A (ribosomal protein L27a)
- CXCR5 (C-X-C motif chemokine receptor 5)
- NRL (neural retina leucine zipper)
- COPB2 (coat protein complex I subunit beta 2)
- PMCH (pro-melanin concentrating hormone)
- DLD (dihydrolipoamide dehydrogenase)
- RETREG3 (reticulophagy regulator family member 3)
- COG1 (component of oligomeric golgi complex 1)
- CAPN12 (calpain 12)
- PAQR4 (progestin and adipoQ receptor family member 4)
- C22orf15 (chromosome 22 open reading frame 15)
- NR2C2AP (nuclear receptor 2C2 associated protein)
- YIF1B (Yip1 interacting factor homolog B, membrane trafficking protein)
- BASP1 (brain abundant membrane attached signal protein 1)
- NCAPD2 (non-SMC condensin I complex subunit D2)
- CLCC1 (chloride channel CLIC like 1)
- ZNF276 (zinc finger protein 276)
- PRR29 (proline rich 29)
- WRAP53 (WD repeat containing antisense to TP53)
- ERN2 (endoplasmic reticulum to nucleus signaling 2)
- BCAR3 (BCAR3 adaptor protein, NSP family member)
- C19orf44 (chromosome 19 open reading frame 44)
- STRADB (STE20 related adaptor beta)
- BNIP3L (BCL2 interacting protein 3 like)
- PCBP2 (poly(rC) binding protein 2)
- FAM151A (family with sequence similarity 151 member A)
- CISD3 (CDGSH iron sulfur domain 3)
- ADRM1 (ADRM1 26S proteasome ubiquitin receptor)
- INTS8 (integrator complex subunit 8)
- PPP2R5D (protein phosphatase 2 regulatory subunit B'delta)
- MTBP (MDM2 binding protein)
- RPS29 (ribosomal protein S29)
- APOM (apolipoprotein M)
- PLD4 (phospholipase D family member 4)
- SNTB1 (syntrophin beta 1)
- NEIL1 (nei like DNA glycosylase 1)
- KRT18 (keratin 18)
- SLC25A34 (solute carrier family 25 member 34)
- TVP23A (trans-golgi network vesicle protein 23 homolog A)
